# GSE41203 NOD.RAG-NonObeseDiab 6Wks Mm Chip Islets

Organism: Homo sapiens
Source: Enrichr library Diabetes Perturbations GEO 2022
Set type: genes differentially expressed in disease samples or models against controls
Resource: https://appyters.maayanlab.cloud/#/Gene_Expression_T2D_Signatures

Down-regulated or lower (151):
GAS2L3, MYH11, CCNA2, SMC2, HELLS, KNSTRN, NKG7, MME, CNN1, MYO9A, IL18BP, TCF19, PLK1, GIMAP1, CENPE, HEPACAM2, TMEM100, ENTPD1, RAD51, PRSS3, ADGRG6, HMCN1, CCR2, ADGRL2, DOCK6,
CEP55, SYTL4, CXCL9, LCP1, MGP, NXPH2, SLC6A9, FHL5, FABP7, MAD2L1, DIAPH3, E2F4, CBLN4, AUNIP, CD44, GBP5, ANXA1, PRR11, KLRC1, ZBP1, TMEM45A, TMEM97, PRKCH, GAMT, EZH2,
CKAP2, DPT, PHYHIP, PLA2G1B, TOP2A, RTP2, ITIH2, CAV1, GZMB, UHRF1, GATM, CCND1, GGH, SLC38A5, CCL19, FIGNL1, TDP1, NCAPH, CTRC, NFIB, UCN3, SPARC, NCAPG, TGFBI, POSTN,
CCNB2, NEIL3, ECT2, GBP7, KIF11, TNS1, GBP3, PRLR, CUZD1, CENPF, SERPING1, DIO1, GBP4, TFF2, CERKL, GTF3C2, C1QTNF9, VTN, NEK2, EPN1, PTTG1, MFAP2, KBTBD6, CSN3, TET1,
GAL, CCKAR, SHCBP1, MCM6, BGN, PRC1, ZDHHC8, CCNB1, TRDN, LHFPL4, PLAC8, PMCH, GPX2, STMN1, VIM, GZMA, JCHAIN, PBK, GPX8, CCL5, TPX2, RYBP, SLC2A2, CKS2, GBP2,
SYT17, CDK1, CCDC80, CENPK, IGFBP3, ANLN, PDE4D, MKI67, SPP1, CYTL1, CENPH, BIRC5, RPS6KA6, IL22RA1, MSLN, GPC3, ASPN, PDIA2, CRYAB, ACTA2, FAT3, NDST4, TMED6, CXCL10, MYL9,
PLA2G2F

Study: GSE41203
